Organism: Homo sapiens
Source: Harmonizome dataset Carcinogenome Chemical Perturbation Carcinogenicity Signatures
Set type: small molecule perturbation
Association: gene-small molecule perturbation associations by differential expression of gene following small molecule perturbation
Measurement: gene expression by L1000 assay

Increased expression (27):
ATP11B, NOSIP, PPARG, LSR, ABHD6, DYNLT3, SSBP2, IKBKE, CYCS, GSTZ1, MAP7, HLA-DRA, TIAM1, RRS1, PLSCR1, SCYL3, KIF20A, GARRE1, BIRC2, CDCA4, STX1A, GRB10, WDTC1, GNA15, EDEM1,
PRODH, PAF1

Decreased expression (38):
- UGDH (UDP-glucose 6-dehydrogenase)
- CCDC86 (coiled-coil domain containing 86)
- SLC35F2 (solute carrier family 35 member F2)
- GNAS (GNAS complex locus)
- PCNA (proliferating cell nuclear antigen)
- LDHD (lactate dehydrogenase D)
- HACD3 (3-hydroxyacyl-CoA dehydratase 3)
- DHRS7 (dehydrogenase/reductase 7)
- FASTKD5 (FASTK mitochondrial RNA regulator 5)
- FBXL12 (F-box and leucine rich repeat protein 12)
- GDF15 (growth differentiation factor 15)
- HLA-DMA (major histocompatibility complex, class II, DM alpha)
- DUSP11 (dual specificity phosphatase 11)
- HMG20B (high mobility group 20B)
- HMGCS1 (3-hydroxy-3-methylglutaryl-CoA synthase 1)
- RGS2 (regulator of G protein signaling 2)
- TLCD3A (TLC domain containing 3A)
- DDX3Y (DEAD-box helicase 3 Y-linked)
- TES (testin LIM domain protein)
- OXA1L (OXA1L mitochondrial inner membrane insertase)
- LRP1B (LDL receptor related protein 1B)
- CDH10 (cadherin 10)
- ICAM3 (intercellular adhesion molecule 3)
- ALDH7A1 (aldehyde dehydrogenase 7 family member A1)
- WASHC4 (WASH complex subunit 4)
- ASTN1 (astrotactin 1)
- CTNNAL1 (catenin alpha like 1)
- RPE65 (retinoid isomerohydrolase RPE65)
- CD58 (CD58 molecule)
- SNTG1 (syntrophin gamma 1)
- CNPY3-GNMT (CNPY3-GNMT readthrough)
- MAP3K14 (mitogen-activated protein kinase kinase kinase 14)
- ZNF507 (zinc finger protein 507)
- DCK (deoxycytidine kinase)
- LGSN (lengsin, lens protein with glutamine synthetase domain)
- CNGA3 (cyclic nucleotide gated channel subunit alpha 3)
- MEIS2 (Meis homeobox 2)
- POU1F1 (POU class 1 homeobox 1)

Gene list: CRCGN008_HEPG2_24H:E12
tin (ii) chloride 1.24 um perturbation at 24 h in HEPG2 (Carcinogenome)
